# TPRG1L

Organism: Homo sapiens
Source: CM4AI KOLF21J CRISPRi Gene Perturbation Atlas, Harmonizome

Up-regulated genes (245):
ABCA10, ABCA3, ABRA, ACRBP, ACSM1, ACTL6B, ADAM28, ADAM29, ADAP2, ADGRE3, ADRA1D, AGAP2, AGBL5, AGTR1, AGXT2, AMIGO1, ANKRD63, ANXA1, AOC1, AQP7, ARSI, ASCL5, ASPA, ATP1A4, AZU1,
B3GALT4, B4GALNT2, BOD1, BRDT, C11orf52, C17orf100, C1orf53, C1QL3, C2CD2L, C2CD4D, C3AR1, C6orf58, CALU, CARD16, CARMIL3, CARNS1, CCER2, CCL27, CCN3, CD300A, CD33, CDC37, CEACAM5, CENPM, CEP57L1,
CFAP184, CHAD, CIMAP2, CLASP2, CLEC3A, CLEC4D, CREG2, CSNK2A3, CYP17A1, DALRD3, DDX4, DOCK5, DRD3, ELAVL4, EN1, ENTHD1, ENTPD1, EPHX4, ETDA, EXTL1, F2, FAM161B, FAM163A, FAM178B, FATE1,
FBXO28, FDXR, FGFBP1, FMO1, FSTL3, FUT3, GABRB1, GAL, GDPD3, GFY, GH2, GID4, GJA3, GJD3, GK3, GLCCI1, GLYATL1B, GOLGA6L4, GOT1L1, GPNMB, GPR162, GRIN1, GSTA1, H2AC25, H3-5,
H4C11, HAPLN2, HEPH, HHATL, HLA-G, HMGB4, HSD3B7, ICAM4, IFT52, INSIG2, ITGA10, ITGA8, ITGB2, KASH5, KCND3, KCNJ5, KLHL35, KRTAP5-11, LGALS4, LGALS7B, LOC102724877, LRRC19, LRRC26, LRRC73, LTK,
MAGEB17, MAP6D1, MARCOL, MESP1, METTL21C, MMD2, MMP10, MNX1, MYL11, MYZAP, NCAPG, NECAB1, NEK3, NLRC3, NOTCH2NLR, NOX3, NRROS, NT5C1B, NTN5, NUB1, OPRK1, OPTN, OR1C1, OR2F1, OTOA,
P2RY6, PCDHB9, PCDHGA3, PGR, PLA2G2A, PLA2G2C, PLEKHB1, PLP2, PNPLA1, POU4F1, PPDPF, PPP1R27, PRB4, PSRC1, PXT1, PYCARD, QRFP, RAX, RBBP8NL, RBM38, RFC4, RHCE, RIPOR3, RIPPLY2, RLN1,
ROM1, RPS19, RS1, RTBDN, SAP30, SBNO1, SCN2B, SCX, SDR42E1, SEC11C, SFRP4, SH2D6, SHE, SHISA3, SHMT1, SHOX2, SIGLEC16, SLC25A41, SLC26A4, SLC2A2, SLC37A1, SLC44A3, SLC6A17, SLX1A, SMIM8,
SNAI2, SOST, SP6, SPATS1, SPDEF, SPI1, SPINT4, SQOR, SRRM3, ST8SIA1, SVOP, SYT15, SYT4, SYT5, SYTL5, TAOK2, TBX3, TEKTL1, TENT5C, TLR9, TMEM171, TMEM238, TMEM52B, TMOD4, TRIM17,
TWIST1, UBE2T, UBE2U, UCN2, UFSP1, UTS2, VAV1, VAV3, VIT, VPREB3, WDR6, WDR87, WEE2, XPNPEP2, ZNF324, ZNF470, ZNF510, ZNF839, ZNF98, ZRSR2
